# PLAT

Organism: Homo sapiens
Source: Enrichr library LINCS L1000 CRISPR KO Consensus Sigs
Set type: genes differentially expressed after knockdown, knockout, mutation or overexpression of the named gene
Resource: https://maayanlab.cloud/sigcom-lincs/#/Download

Up-regulated or higher (242):
ABHD10, ACSL5, ACYP2, ADH1C, ADK, AGPAT5, AIMP2, ALG5, AMDHD2, ANGPT1, ANP32B, ANPEP, AQP1, AQP3, ARMCX6, ASF1A, ASF1B, ASTE1, ATAD2, AURKA, B2M, BCAS2, BIRC5, BRIP1, CARTPT,
CCL19, CCNA2, CCNB2, CCNE2, CCR7, CD48, CD59, CDC42EP3, CDC7, CDCA4, CDH6, CDKN3, CEP70, CETN2, CETN3, CGRRF1, CHEK2, CHGB, CHMP6, CKAP2, CKS2, CLCA1, CLEC2B, CLK4, CMC2,
CNNM3, CNOT8, COMMD8, COQ8A, CPB1, CPS1, CPVL, CXCL12, CYP4F3, CYTL1, DCXR, DEFA4, DHCR24, DHRS2, DMAC2L, DUT, EAPP, EBAG9, EIF4A3, EVI2A, FABP1, FABP4, FAM13B, FAM216A, FBXO3,
FGFR3, FKBP14, FKTN, FNDC3A, FOXC1, FPGT, FRZB, FST, GCG, GEMIN2, GGH, GNAS, GNG5, GSTM3, HACD1, HAMP, HAUS3, HLTF, HMGCS2, HMGN4, HOXC6, HS2ST1, HSF2, IARS2, ID3,
IFI44, IL15, IMPA1, INSIG1, IRX5, ITGAE, ITGB3BP, ITK, KANSL2, KLRB1, KRR1, L1CAM, LAPTM4B, LIPA, LIPT1, LOX, LRP2, LSM3, LSM6, LYRM1, MAP7, MAT2B, MEIS1, MGAT4A, MICB,
MIS12, MLH1, MOCS2, MPHOSPH9, MPO, MT1E, MT1F, MT1G, MT1H, MT1HL1, MTERF3, NARS2, NAT1, NDUFB6, NFATC3, NFKBIE, NNMT, NPAT, NPR3, NSL1, NSMF, NUDT6, NUSAP1, OIP5, OSER1,
OSGEPL1, PCK1, PCSK1, PCSK1N, PCYOX1L, PDGFC, PDZK1, PER3, PEX3, PHACTR2, PHTF2, PKNOX1, PLA2G2A, POFUT1, POGLUT2, POLD2, POLG2, PPAT, PPP1R2, PRG2, PRIM1, PRKACB, PRKD3, PROM1, PRPF4,
PSRC1, PTTG1, PTX3, PURA, QDPR, RAB14, RCN2, RIDA, RMI1, RNF139, RPA3, RPL26L1, RWDD2B, SAR1B, SCG5, SDC2, SELENOP, SERPINA6, SERPINE2, SHLD2, SKAP2, SLC16A6, SLC22A4, SLC26A2, SLC27A2,
SLC27A5, SLC35A3, SLC35D1, SLC39A14, SLC44A4, SNAI2, SNAP25, SORD, SORL1, SPOCK2, SPON1, SRGN, STK10, SYCP2, TCEAL1, TDO2, TENT5A, TENT5C, TEX30, TM2D3, TMEM14B, TMEM38B, TOB1, TOMM34, TPH1,
TPRKB, TXNDC9, TXNIP, UBE2E1, UGCG, UGT2B15, UGT2B17, UGT2B28, UNG, VBP1, VCAM1, VPS13A, WIPI1, WT1, ZBED8, ZG16, ZNF14

Down-regulated or lower (244):
ACADVL, ACSL1, ADAMTS1, ADGRL2, AGAP1, AGR2, ALDH1A1, ALDH2, ALOX15B, ALOX5AP, AMIGO2, ANO1, ANXA3, ARG2, ASRGL1, ATF3, AUTS2, AZGP1, BCL3, BCR, BEX1, BMP2, BTG2, CAPNS1, CARD10,
CAV2, CCL20, CCP110, CD14, CD81, CD9, CDH1, CDKN1A, CEACAM5, CEACAM6, CEBPB, CES1, CHAC1, CHMP4A, CLDN4, COBL, COCH, COG7, COL5A2, COLEC12, COX7A1, CPM, CRABP1, CSRP2, CTSH,
DDR2, DEPP1, DMAC2, DPYSL2, DUSP4, EHD3, EIF5A, EMP1, ENAH, EPB41L3, EPHX1, EPS8L2, EZR, FBLN1, FBN2, FCGRT, FGG, FIS1, FLI1, FMOD, FOSB, FRMD4B, FXYD3, GABARAPL1, GADD45A,
GAS7, GCNT3, GJA1, GPI, GPNMB, GPR137B, GPRC5A, GPX1, GPX2, GPX4, GRN, GSDME, GSTP1, GULP1, HLA-DPA1, HLA-DQA1, HMOX1, HSPA1A, HSPA6, HSPB8, HSPH1, IDH3B, IFI27, IGF2R, IGFBP6,
IL1RN, IL32, IRF6, ITGAM, KCNJ2, KIAA0930, KLF4, KLK10, KLK11, KRT13, KRT15, KRT18, KRT23, KRT6A, KRT7, LAD1, LAMP3, LGR5, LIMCH1, LYN, MAF, MAFB, MEF2C, MET, MGLL,
MGP, MKNK1, MME, MMP12, MNAT1, MPPED2, MTUS1, MUC5B, MVP, MX1, MXRA5, MYOF, NCF2, NFE2L3, NID1, NLRP2, NME3, NOP56, NR1H2, OPHN1, P4HA2, PCNA, PDE8B, PFKFB3, PHLDA2,
PHLDA3, PLA1A, PLAAT3, PLCB4, PLD3, PLEKHA5, PLK2, PLPP2, PLS3, PLXNB2, PNMA2, PPP1R15A, PRAME, PRKAR2B, PRNP, PRSS8, PSAP, PTGIS, PTHLH, RAB11FIP1, RAB38, RASSF2, RBM47, RELB, RHBDF1,
RHOBTB1, RIMS3, RNASE1, RND3, RNF19B, ROBO1, S100A11, S100A8, S100A9, SAMM50, SCD5, SCEL, SCGB1D2, SCGB2A1, SCPEP1, SERPINB1, SERPINB2, SERPINB9, SERPINF1, SIRPA, SLC12A2, SLC67A1, SLC6A14, SLC7A5, SLC7A7,
SPINT2, SPOCK1, SPON2, SPRR1B, SPRR3, SPTBN1, SRC, STAT6, STX3, STXBP6, SULT1C2, SUPV3L1, TCF4, TFPI2, TGM2, THBS2, TICAM1, TKT, TLE5, TMC5, TMEM176B, TMEM35A, TNFRSF10B, TNFSF10, TP63,
TPD52L1, TPST2, TRIB2, TRIM22, TRIM29, TRIP6, TSPAN8, TSPO, TTC17, TUBB2B, TYMP, UCHL1, USP6NL, VCL, VLDLR, VWF, YBX3, ZMYM2, ZNF589
